RPS19
Homo sapiens, Harmonizome dataset CM4AI KOLF21J CRISPRi Gene Perturbation Atlas

ribosomal protein S19. Ribosomes, the organelles that catalyze protein synthesis, consist of a small 40S subunit and a large 60S subunit. Together these subunits are composed of 4 RNA species and approximately 80 structurally distinct proteins. This gene encodes a ribosomal protein that is a component of the 40S subunit. The protein belongs to the S19E family of ribosomal proteins. It is located in the cytoplasm. Mutations in this gene cause Diamond-Blackfan anemia (DBA), a constitutional erythroblastopenia characterized by absent or decreased erythroid precursors, in a subset of patients. This suggests a possible extra-ribosomal function for this gene in erythropoietic differentiation and proliferation, in addition to its ribosomal function. Higher expression levels of this gene in some primary colon carcinomas compared to matched normal colon tissues has been observed. As is typical for genes encoding ribosomal proteins, there are multiple processed pseudogenes of this gene dispersed through the genome. [provided by RefSeq, Jul 2008] (NCBI Entrez Gene Database, 6223)

Set type: gene perturbation
Association: gene-gene perturbation associations by differential expression of gene A following perturbation of gene B
Measurement: gene expression by RNA-seq

Increased expression (386):
FGF20 CCDC62 OPRD1 MCM4 QRFPR FAM3A IL17RC GHRL KCNJ2 NINJ2 TCL1A NOL4 MEI1 GDNF SLC30A3 FAM86B2 FSD2 SPINT3 ECEL1 RUNDC3A SLC6A3 SMN1 ZNF501 C1orf53 CHRNE
ALG1L2 SLC26A7 INPPL1 IKBKE TRIM35 NRTN ISG20 SYDE1 ATG9B ZNF669 TNNI3 ZNF469 ALPK2 HYKK ZNF184 AGFG2 CIART LGALS2 MYO1H CPLX1 TMC3 PLXNA2 C12orf42 ARHGEF28 ZNF30
ZNF34 ZNF763 CNDP1 LEP NKD2 FGF8 BTBD19 ABI3BP ZNF691 TRIM74 SUSD2 SYCE2 BSX CACNB1 NALCN C9orf153 SLC3A1 SHISA7 ARRDC4 MYRFL THBS3 SERPINF2 KCNE4 NKTR LGI4
GMNC SMCO2 KRABD3 SPATS1 CNNM1 MYH2 FMO1 SLC1A2 LMNTD2 COMMD3 DNAJC30 PIRT ASB6 ARMC3 RASD1 ZNF441 TSPAN7 CMKLR1 SPATC1 TBC1D9 NECTIN4 CAVIN3 SAXO5 SPATA31H1 APP-DT
LIPT2-AS1 SAXO4 CIMAP3 GREP1 H4C16 TMEM269 GLYATL1B MARCHF11 ZNF723 CCDC163 PIERCE2 BMAL1 STUM H2BC12 HSH2D SLC35A5 ZAR1L AMBP TNFSF13B IFIT2 IFIT3 PCDHA3 CAPN10 LOC390937 MICAL2
ERAS AKAP6 GPR3 SRSF1 NDRG1 XPNPEP2 CCDC110 SOX8 ARAP2 CYP2F1 PRRG4 MON1A CACNG4 CASP10 SLC12A1 SLC12A5 PRRT3 SCIMP PDE1B LEF1 TLR8 RNF212B CYP3A7 TMCO6 TMEM231
ICOSLG AXDND1 PEX12 KDELR3 LTBR TMIGD3 FNDC5 LRRC45 SLA2 ARHGAP24 GAB3 RFX4 BCL6B PLAU UBAP1L MAP3K11 CST6 SV2B TNN COL21A1 PRSS3 CCDC158 ATP6V0A4 C22orf15 LPXN
FZD9 FZD4 ACSM1 RUFY4 C4orf51 TMEM187 CSPG5 TIGD6 HSF5 PKLR DTWD1 FEZF1 APOM DUSP28 RTBDN SWSAP1 KIFC2 INCA1 TYMP IDI2 CALCOCO1 SLC35F4 RAB6B BCL3 KCNA3
SP140L PCSK4 MAP1A CHMP4C BTG4 CCDC175 GDPD5 TPPP2 EPHA3 ADAM8 FBP2 TCIRG1 TNNI3K PAGE4 PEBP4 SNX32 ENTPD3 PCDHGA7 LMOD3 CCDC184 ZCCHC18 P2RX5 TTC16 LSMEM2 CPEB2
MFNG OPN1SW FANCD2OS WBP2NL FUT6 TNS2 SMARCD3 MMP11 CMPK2 DNAH9 FSTL5 NRG4 ZFP37 WNT5B ANXA9 TRPM6 ADM5 DKK2 ZNF311 OR56B1 AZU1 C19orf84 MMP19 C5AR1 TULP2
HRK ACTR3C ZXDB ENDOD1 ANKRD37 TSHR LCP1 TMEM215 PSORS1C2 RDH16 TPH1 IDNK DHRS2 RPGR NREP ZNF362 SLC30A1 LIN54 ALDH4A1 PARP16 FERMT1 LEPR COX6B2 PRICKLE3 ASCC2
FREM1 PLLP ADA2 UBAP1 PTOV1 GOLT1B KMT2C RBM23 TMEM230 SEPTIN8 SUCLG1 GATB IMMP1L IWS1 METTL9 STK32B TLE4 ETV1 ZBED8 MEPCE OXCT1 SKIDA1 MAPK13 GNE KPTN
UCK2 H2BC5 STK40 TMEM132A STX12 EDNRA MYB LRRC37A2 PRKAB2 IDH3G C14orf132 POLR2C ENTREP1 DNM3 TOM1L1 IGSF9B RPA1 HSD17B10 CATSPERB RHOV WHAMM HAUS5 GDPD2 UQCR11 RNF31
DUS3L CPT1B CDH2 H3C11 ADAM11 MCCC1 ZNF699 C5orf63 EZR NAT1 KCNJ4 PCP4 GPKOW CHI3L2 C5 KLHL4 SGSM3 MMS22L VRK3 ZNF345 ARL4D EHD3 TSLIG3A LTN1 SLC35D4
SHLD2 ZC3HAV1 VPS51 PLPPR5 SMAP1 FES XRRA1 SLC22A6 ST8SIA3 HLA-DRA BBS7 MYRF CDHR3 MED18 CCP110 SINHCAF CDKAL1 SMOC2 MLX DOLPP1 NFIA STX1B MTAP FBXL13 SERPINB6
EIF3H GNAL PPCDC NPC2 TLNRD1 MSH3 PHTF2 LRP6 HSP90B1 DNPEP MAPK1

Decreased expression (264):
UBE2Q2, CDC37L1, BABAM1, FZD2, SURF6, BORA, PLEKHG5, CPT1C, PARP14, C4orf46, IQCH, MRPL57, PRIM1, NSF, WBP1L, SLC35H1, RAB22A, DCAF5, TUBGCP2, ASTN1, HDAC7, MRPS28, LDLR, TBC1D32, MRPL39,
L3MBTL3, DUSP11, PCYT1A, DGCR8, ADGRG2, ANO4, KLF10, FAM185A, ZNF749, MYBL1, WNT2B, CEP104, PDCD4, RABL3, ERCC6, ACTMAP, MFAP3L, PPP1R26, MFSD6, ATF3, MTMR8, MTCH2, KIF4A, SV2A, RBM7,
MGMT, SAC3D1, COPZ1, SAXO6, IFT140, ZNF736, RTN4, YIPF1, CDKN1C, KIF3A, GAS2L3, C1orf159, BRAT1, GARRE1, VEPH1, EPB41L4A, MGME1, TOP6BL, PARD6B, NFX1, ZCRB1, SKP1, MND1, UMAD1, SMC4,
PON2, SFT2D1, TIMP2, MALSU1, VPS8, CRYZL1, LMO3, MTFMT, CZIB, SCARB1, H3C2, ST7, GABARAPL1, ZNF592, MSI1, CSRP2, SDF2L1, ACTR1A, CTNNBIP1, MACIR, ZFYVE28, IMP3, SNAPC4, GGA1, NINJ1,
FAM111A, ADCY5, CANT1, FBXL12, THAP1, TEX10, RAB8B, PCGF1, TMEM240, SHB, B3GALNT1, PER1, SCUBE1, TSPYL2, EPOR, AGAP5, FREM3, ABHD14B, SYNDIG1L, SLC4A5, MAOA, C16orf46, SYT13, SYT16, TBCC,
KIF5A, COMMD8, CNNM4, ALX3, SEC61A2, CLBA1, ZNG1C, LOC107985101, NPIPB6, LAP3, RBM11, TRMT44, ZNF383, N4BP2L1, ZDHHC12, ZNF653, ZNF630, CHST4, RABEP2, FAM174A, RBM43, SLC67A1, USH2A, MAPT, SH3BGR,
RAD51, FRRS1L, CDH13, ANKRD49, RAVER1, C3orf70, PFKFB2, NRN1L, CLHC1, MTUS2, TP53I11, ZNF211, DDX51, SLC51A, EFHC2, TIGD4, EME1, CLMB, CD58, MXD4, RAPGEFL1, PRDM14, RASSF7, AFAP1L2, PIK3IP1,
CEP126, TCTN2, DMRTA1, MRPS10, GPR156, FAM32A, MARVELD3, TMEM33, ODF2, SPC25, KIF23, BRAP, PSMD4, MYO6, EPB41L2, TPX2, GPRC5B, CMTM3, YIF1B, NEK3, SEC61B, NUSAP1, SLC39A14, TUBA4A, LRATD2,
NT5C, TMEM18, COL18A1, DEPDC1, SLC38A1, LRP12, CYP27C1, EIF4A2, PNMA2, PDLIM1, LRRC7, SLC25A19, PLXNB1, PDGFC, SFXN4, SPTSSB, SIKE1, SLC45A3, CLUH, RNASEH2C, VMA12, JAKMIP2, TIGD7, LRFN4, ADAMTS7,
H3C7, SMG9, THAP6, SCAF1, TRMT112, UQCC6, UHRF1, TMEM200A, ZNF585A, RAB4B, SCGB2B2, GPC5, PHF21A, DHX35, RARG, LDLRAD4, TIMM8B, PIK3R4, ZNF511, ERP29, TIMELESS, CITED4, MAP3K10, SHOC1, KITLG,
CPOX, ANKRD52, CPEB3, MAN1B1, YDJC, NMI, MAST1, ZNF417, METTL17, C12orf57, STIM1, ELOVL5, METTL22, NSUN5
